Organism: Homo sapiens
Source: Enrichr library LINCS L1000 Chem Pert
Set type: genes differentially expressed after treatment with a drug or compound
Resource: https://clue.io/

Up-regulated or higher (40):
- ALDH3A2 (aldehyde dehydrogenase 3 family member A2)
- BPHL (biphenyl hydrolase like)
- BTD (biotinidase)
- C11orf71 (chromosome 11 open reading frame 71)
- CALCRL (calcitonin receptor like receptor)
- CASP1 (caspase 1)
- CBLL1 (Cbl proto-oncogene like 1)
- CCDC59 (coiled-coil domain containing 59)
- CD44 (CD44 molecule (IN blood group))
- CDC42 (cell division cycle 42)
- CYP51A1 (cytochrome P450 family 51 subfamily A member 1)
- DICER1 (dicer 1, ribonuclease III)
- DMWD (DM1 locus, WD repeat containing)
- DYNC1LI2 (dynein cytoplasmic 1 light intermediate chain 2)
- ELAC2 (elaC ribonuclease Z 2)
- EPS8 (EGFR pathway substrate 8, signaling adaptor)
- ERG (ETS transcription factor ERG)
- EXT1 (exostosin glycosyltransferase 1)
- FOXC2 (forkhead box C2)
- HAVCR1 (hepatitis A virus cellular receptor 1)
- HSP90B1 (heat shock protein 90 beta family member 1)
- HSPH1 (heat shock protein family H (Hsp110) member 1)
- IGHM (immunoglobulin heavy constant mu)
- KAZN (kazrin, periplakin interacting protein)
- MELK (maternal embryonic leucine zipper kinase)
- NCK2 (NCK adaptor protein 2)
- NPBWR2 (neuropeptides B and W receptor 2)
- NR0B2 (nuclear receptor subfamily 0 group B member 2)
- NR4A2 (nuclear receptor subfamily 4 group A member 2)
- PGRMC1 (progesterone receptor membrane component 1)
- PRCP (prolylcarboxypeptidase)
- PTK2B (protein tyrosine kinase 2 beta)
- PTMA (prothymosin alpha)
- RB1 (RB transcriptional corepressor 1)
- SEC61A2 (SEC61 translocon subunit alpha 2)
- SOS2 (SOS Ras/Rho guanine nucleotide exchange factor 2)
- TCP10L3 (t-complex 10 like 3 (pseudogene))
- TOX4 (TOX high mobility group box family member 4)
- ZNF586 (zinc finger protein 586)
- ZSWIM1 (zinc finger SWIM-type containing 1)

Down-regulated or lower (33):
ABCG4, ACO2, ACTR5, ADH5, ADRB2, AKR1C1, ASMT, ATP6V0E1, ATP6V1C1, ATRX, CACNB1, CAPN1, CD55, CD6, CNOT4, CPNE6, CRB1, DENR, DHRS9, EFCAB11, EMC7, EPAS1, FAM111A, FAM222B, FERMT2,
FLT1, GNA15, IQGAP1, MAPKBP1, MIF, NGRN, OLFML2B, PHKB

Set: CPC013 HCC515 6H-bg fa 0953-10.0
